Organism: Homo sapiens
Source: Harmonizome dataset LINCS L1000 CMAP Signatures of Differentially Expressed Genes for Small Molecules
Set type: small molecule perturbation
Association: gene-small molecule associations by differential expression of gene following small molecule perturbation
Measurement: gene expression by L1000 assay

Increased expression (51):
JUN DST ASNS TGFBR2 HMOX1 DNAJB1 TTN SLC7A11 BAG3 TPD52 SH3BP4 HSPA1A KRT18 HSPA6 HCAR3 MMP7 MBNL2 PPP1R15A RND3 MTCL1 AKR1C2 FOSL1 INHBE BCL6 GCLC
AKR1C1 ATF3 TXNL4B ABHD4 DDIT3 KYNU VEGFA HSPB8 GADD45B AKR1B10 AQP3 SPRR3 P4HA2 CBLB IGF1R USP6NL RIOK3 CEBPB IFRD1 DDIT4 1060P11.3 CSRP1 KLF4 CD24 DNAJB2
MAFF

Decreased expression (43):
- GJA1 (gap junction protein alpha 1)
- POLG2 (DNA polymerase gamma 2, accessory subunit)
- PDGFRL (platelet derived growth factor receptor like)
- GET1 (guided entry of tail-anchored proteins factor 1)
- TUBB6 (tubulin beta 6 class V)
- FGB (fibrinogen beta chain)
- THAP11 (THAP domain containing 11)
- FBN1 (fibrillin 1)
- PPIF (peptidylprolyl isomerase F)
- LPL (lipoprotein lipase)
- LAMC1 (laminin subunit gamma 1)
- NID2 (nidogen 2)
- COX11 (cytochrome c oxidase copper chaperone COX11)
- MAGEA6 (MAGE family member A6)
- CCNF (cyclin F)
- SRSF6 (serine and arginine rich splicing factor 6)
- KIF20A (kinesin family member 20A)
- ADD3 (adducin 3)
- IGKC (immunoglobulin kappa constant)
- MAGEA3 (MAGE family member A3)
- CEBPA (CCAAT enhancer binding protein alpha)
- MMP9 (matrix metallopeptidase 9)
- TSLIG3A (tRNA splicing ligase complex subunit 3A)
- G3BP1 (G3BP stress granule assembly factor 1)
- ACTA2 (actin alpha 2, smooth muscle)
- SRPX (sushi repeat containing protein X-linked)
- PCP4 (Purkinje cell protein 4)
- KPNA2 (karyopherin subunit alpha 2)
- ADH1B (alcohol dehydrogenase 1B (class I), beta polypeptide)
- ID1 (inhibitor of DNA binding 1)
- MARCKS (myristoylated alanine rich protein kinase C substrate)
- CDCA4 (cell division cycle associated 4)
- CENPA (centromere protein A)
- G0S2 (G0/G1 switch 2)
- SEC23A (SEC23 homolog A, COPII component)
- AURKA (aurora kinase A)
- UBE2C (ubiquitin conjugating enzyme E2 C)
- LAP3 (leucine aminopeptidase 3)
- SERPINA1 (serpin family A member 1)
- CILP (cartilage intermediate layer protein)
- MARCKSL1 (MARCKS like 1)
- FABP4 (fatty acid binding protein 4)
- ESR1 (estrogen receptor 1)

Gene set: BRD-A25337146_-666_HEPG2_6.0_h_10.0_um
